Gene list: BRD-K24166534
Species: Homo sapiens
Database: Harmonizome dataset LINCS L1000 CMAP Chemical Perturbation Consensus Signatures
Set type: small molecule perturbation
Association: gene-small molecule associations by differential expression of gene following small molecule perturbation
Measurement: gene expression by L1000 assay

Increased expression (232):
MSRA ENOSF1 PEF1 CFAP74 ACVR2B-AS1 ETV1 TAS2R14 CPEB1 UBE2I FAM50B ORAI3 OR5I1 TDRD12 NEU3 PSME3IP1 PUM1 GIMAP5 PCDHB1 ADGRA3 BTN2A2 DIPK2B MITF EIPR1 CBLN1 RAB36
OR52A1 CCR2 SLC12A3 CPA3 HAUS5 COPZ2 EYA3 CCR5 FMO4 CSN1S1 BEX1 ACOT13 TMEM248 VPS35L CSN2 KIR2DL4 DENND2D DHDDS CD63 SIRAL2 GGT5 CYP2B6 FCAR ZNF280A IFNA7
CDIP1 PHC1 CXCR6 KCNJ2 TRIM44 MAP2K6 PSMB3 NIPAL2 SLCO2B1 NRN1 ANAPC13 STX4 LINC00339 SCD5 MYL6 RFX3 PSMB6 TCN2 SLC8A2 TPBG NXF2 DIDO1 MPL ACO1 GDF5
OLAH EIF3I ENTPD1 ATP12A PIK3C3 FOLR2 ZMYND11 DYNLRB1 VPS50 MCTP1 SLC20A2 CLIC2 NDUFB2 ATG7 GATAD1 AGK STAT5A MXRA8 NPTX1 ERGIC3 MRPS18B BATF FAIM GPHN ASPH
STRA6 SNU13 IL16 GIGYF2 CPED1 LITAF CD59 ATF6 OTUB1 GSTT2 LUZP2 MTARC1 DYNC1I1 SLC25A24 RASA4 RALYL FGF1 SLC25A40 MEFV PFDN5 MBTPS2 PDK2 ADAT1 TARBP2 PFN1
PDE3B PIK3R3 GDI2 ELK4 RRH BRD3OS PDE3A ABLIM3 ANGPTL2 PLCB2 KLRG1 COQ7 TMEM204 SLC29A1 PFKFB4 OARD1 CREBL2 TMEM231 PSMD11 ITPR1 ARHGAP24 SIRPG TRMT13 C1RL PLTP
METTL13 FAM114A1 CTDSP2 S100B NIF3L1 PCBP2 BAZ1B TLR1 RPS23 ACYP2 PTMA SYNRG TMEM258 MYCBP NAIP HLA-DMB ALX1 PBX1 DCHS2 HGSNAT FAM32A SIK2 COL11A2 EEF1AKMT3 FPR3
CEP170 FMO1 UBAP2L RTF2 MDM2 KCTD20 MMACHC LDHB SEPTIN4 ERAP2 TMEM43 ATAD2B GTF3C2 JPT2 RSL1D1 PTPRO TCERG1 CPM HMGA2 LASP1 KCNA4 GIMAP4 BTN3A2 CNPY2 MSH3
PSMD7 CYTIP BTN2A1 CYP26A1 PDGFC IL33 NF1 CTSK UCHL1 NUBP1 CHRDL1 CBX5 HIPK2 SCAMP1 INA NETO2 PRSS16 EGLN1 KDM8 KCTD14 IKZF2 GABRG2 ARL3 PRPF38B ATXN2
TBC1D19 DAZAP2 CCL13 GPR52 HAO2 TEX15 COMT

Decreased expression (228):
RPIA, RBM38, TMSB10, PIN1P1, SORL1, CCDC70, TMEM74B, PPP1CC, GCM1, DHX34, FZR1, HAND2, NEDD9, STK3, COLQ, CHD1, RBCK1, ACTL7B, HES2, DDX4, JTB, SLC38A1, KLK11, ZDHHC3, CCNA1,
KLK10, PHF7, XPO1, INTS8, BRDT, G3BP1, ATP6V0B, CLPB, FNDC8, IL9, ESRRA, COLGALT1, PCDH1, TOP6BL, MAFK, IL15, PRSS50, CDKN2D, MAP4K2, OR1A2, TH, PPP2R3B, WDR62, SST, FBXO24,
MROH7, SLC1A5, ARHGAP4, LFNG, ARL8B, MAP3K13, MXRA7, UBQLN3, MAPKBP1, PRMT2IP, EPB42, ZDHHC13, DAG1, UROS, NKX3-1, RGS14, DISC1, P2RX3, HOXD3, MED4, IFNW1, ZNF556, TRIM15, NMRK2, ST6GALNAC4,
TNFSF9, PKIA, ADAM2, ASB6, TMEM160, TSBP1, SLC35D1, GATA6, ZNF468, LAMP2, TACR3, SHCBP1L, PPP6R1, PCYT2, ATP1A3, KISS1, GMDS, DNAH17, RHBDD3, EXOC6B, RBFOX1, NSMF, PCDHA6, CSRP3, MTDH,
RAD17, EPYC, CSNK2A1, GHSR, NPTX2, KCNAB2, CHODL, FDPS, KLK3, MYL2, SLC25A31, ARF1, POPDC2, SLC18A1, C1orf105, NID1, FOLR3, NTRK1, FAM30A, SLC25A32, TRAPPC8, TMPRSS2, CALHM2, KLK14, ACYP1,
FXYD7, TSKS, MICALL2, GUCA1A, PAPSS2, MISP, AHSP, MTERF3, TMEM59L, CKM, BICD1, WASL, IL4, OSBPL3, GID4, CBX4, SEC14L4, CDH13, EEF1A1, OPLAH, MAP4K5, ERCC2, XPO4, PGF, EMX2,
MICA, BEST1, CRYBA2, TM4SF5, SH3GLB2, MYT1L, PLCB1, FOXJ3, ISG15, SUCO, PANK3, ETV2, AGER, PPP6C, SH3GL3, RMND5A, GAP43, ARL4D, PRDM8, ATF4, DSC2, DDX11, LDHAL6B, ZNF350, CDH15,
ARHGAP28, H2AC6, SLC25A4, GAA, MN1, GRAP, KLK2, DOK3, CD79A, TEX14, MKKS, PWWP3A, CBLB, ADRB1, TM2D3, ARHGEF1, SPI1, CALCR, OSR2, ANKRD1, ATP6V1B1, IRF7, CRNKL1, SOX1, LTK,
IFI27, HACD2, PNMA3, CEBPA, IL3, NAALAD2, MYH8, VGLL3, NR6A1, HTR3B, ESM1, BBC3, ANKRD7, A1CF, PPFIBP1, PSMF1, PRM2, APOBEC2, PHF11, SRY, GRK2, VPREB1, ENTPD5, DNTT, MSLN,
GMPR, TCHH, PSME4
